Organism: Homo sapiens
Source: Enrichr library Diabetes Perturbations GEO 2022
Set type: genes differentially expressed in disease samples or models against controls
Resource: https://appyters.maayanlab.cloud/#/Gene_Expression_T2D_Signatures

Up-regulated or higher (158):
CLDN19, APOC3, TREH, PRRT3, SLC13A1, MYH1, CSRP3, IAPP, AQP5, MUC3A, TSSK3, MUC4, CKMT2, GP2, FGB, FSTL4, MYL3, SCN4A, OBSCN, KCNE3, AMPD1, PZP, RAB42, TRIM54, CELA2A,
SBK2, KRT7, LRRC2, LSMEM1, IDO1, DBP, GIP, TREML4, CELA3B, CACNG1, ANKMY1, EDDM3B, LRTM1, MYOT, CPA2, KLHL14, BHMT, KLHL40, TMEM182, LMOD3, GAPT, F5, IL5, ONECUT2, PNLIP,
HUS1B, SYNPO2L, NEB, MBL2, SLC30A10, DTHD1, MYH8, UCP1, CTRL, MYL1, CPS1, ZG16, ASCL3, CFTR, APOC2, XIRP1, MGAM, MB, PRAP1, SAXO4, CAPSL, MYOZ2, ADGRF1, FGG, GSTM3,
UBE2U, CLCA1, QRICH2, XIRP2, CCK, AADAT, CLDN24, TMEM213, GPA33, TIGD3, ACTA1, OTC, GP6, RS1, CPA1, TNNC2, RYR1, S100A5, LMOD2, CLDN2, PPM1N, SAMD5, C9, GRIN2B, PRSS2,
MAS1, ALPI, ZBTB9, FCGBP, ALB, TMEM132C, MYOZ1, F12, GZMB, EFCAB11, SMTNL1, CTRB1, FITM1, MYBPH, ASIC3, NOXO1, TCAP, PLA2G5, RBM44, SPINK1, CYB5R2, TTN, GAST, FMR1NB, NSUN7,
CTRC, MYO7B, C8A, S100G, MYH13, ATP2A1, MYH2, COX6A2, MSTN, DRAXIN, STAG3, LRRC63, ANKRD1, AGMAT, ATP6V0D2, TBX1, MYOM2, ONECUT3, SHD, RGS22, MYL10, APOH, ADRA1D, WEE2, POU1F1,
HAMP, CLDN7, CASQ1, MUC2, SLC9A3, SBK3, TBX15, CFHR2

Down-regulated or lower (162):
RANBP3L, MCEMP1, CXCL1, CNGB1, RNF182, LTB, SPRR2D, ADGRG5, CLEC4D, GLYATL3, CYP1A1, GPR179, HCN4, RSPO1, CNR1, RTN4RL2, SPATA18, ADAMTS4, SYT4, MAB21L2, C1QL2, HSD17B3, FXYD2, LMX1B, SLC6A15,
WT1, ADGRB3, RGS20, COCH, CD5L, RNF125, GPR17, FGF12, TMEM63C, TARM1, GPR22, SERP2, LONRF2, SMIM17, HS3ST4, BHLHE22, IL7R, SUSD3, B3GALT2, CDHR1, VWA3A, PCDHA5, XKR5, SYNDIG1L, MZB1,
VGLL2, KCNA4, ADGRF2P, SH2D1A, NLRP12, DRC5, PCDHAC2, CDH18, RLBP1, CDHR3, TIMD4, CCL19, HS3ST5, DLEU7, MUC16, SLAMF7, HOXD3, PLCD4, VSTM2A, UBE2QL1, LCTL, SPRR2G, NUPR1, SYCE1, SLC38A11,
ASIC2, DLX6, ZPBP, PRRT2, RAB9B, CROCC2, ANKRD45, NDP, ABHD15, P2RY10, NOX1, GRM8, FNDC4, SPRR2B, PTGDS, FRMD3, CCDC87, CD79B, CCL4, LRRTM4, OLFM3, TAS1R1, CALB2, MMP24, SLC5A7,
ASGR2, LONRF3, PCDH15, PAX7, LEP, DYNC1I1, PRSS51, TMPRSS11E, TMEM178B, RTP1, CD79A, CCL2, TEKT5, SLC44A5, OPRK1, PGR, TBC1D10C, DBX2, NCAM2, MRGPRX2, CXCL13, FPR1, CCL17, SPEM1, OMG,
NGF, ZMYND12, PRR9, GRAP2, ADGRA1, DLX2, R3HDML, SUSD5, KLF12, PRSS35, CERKL, GDF1, CNTN2, MARCO, MYOC, TESPA1, NEK5, PRR5L, GSC, CLDN6, KCTD4, DIRAS1, VWA5B1, S100A8, AMER3,
CXCR3, SELL, DERL3, SKAP1, MAP7D2, OPN1SW, CTNNA2, GATA1, CLDN22, TRPA1, TMEM163, CD3G

Set: GSE149468 Fasting-8Hrs Mm Stomach
Study: GSE149468
